Organism: Homo sapiens
Source: Enrichr library LINCS L1000 Chem Pert
Set type: genes differentially expressed after treatment with a drug or compound
Resource: https://clue.io/

Up-regulated or higher (108):
ACAA2, ACOX1, ADARB1, AGER, AGRN, ALDH3A2, ALOX5AP, ANAPC5, APOE, ARHGAP11A, ASB4, ASS1, ATF7IP, ATOSB, ATXN2L, BBX, BCL6, BDH2, C2orf68, C2orf72, CADM4, CALU, CAMK2B, CDH6, CDK10,
CIB2, CLCN4, CNKSR1, COPZ1, COX7C, CPA2, CSF2RA, CXCR3, CYP2E1, DCAF11, DCHS2, DOCK2, DTX2, ECEL1, EID1, ELP4, FBXO24, FRMPD1, GATD3, GNG5, GTF2F1, HCRTR2, HDAC1, HDGFL3, HSPG2,
HUNK, HUS1, IDH2, IDH3G, IER3IP1, IGF2R, INF2, ING1, INPP5B, ITGA2B, ITGB4, KATNA1, KRT5, LDB1, LDLRAP1, LMF2, MAP2K2, MEIS3P1, MTMR7, NBR1, NCR3, NEU2, NOS2, NOX4, NPEPL1,
NR0B1, NR0B2, NRXN2, NSUN6, OLFML2B, OR10J1, OSM, PGRMC1, PIH1D1, PKLR, PPP2R5D, PROM1, REEP4, RIPOR1, RPA1, RREB1, SBSPON, SEPTIN6, SHTN1, SNRPD3, TBC1D1, TCF12, TG, TIPARP, TLR5,
TMEM156, TNFRSF25, TRIM38, WNT7A, WSB2, XK, YIPF1, ZNF83

Down-regulated or lower (175):
DAXX, ARHGAP35, SH3BP5, SRGN, GATA3, FCMR, CLDN9, AQP4, NMT1, GZMB, BHLHE40, CPSF1, ARSB, CEP135, PPOX, CYP27B1, APEH, AQP1, C6orf62, NNT, CBR3, CLDN7, FLAD1, HSPH1, ATXN7L1,
ERLIN1, HAND2, ALX3, CCKBR, GRAMD1C, RPIA, FKSG49, ABCD2, AUP1, ARMC9, RPN1, TP53BP1, BRF2, SGCB, HR, SLC25A46, LPGAT1, MAP2K5, ATP8B4, CDH1, ARHGAP33, GALNS, CD33, ESRRA, PHKB,
KIF14, DENR, DMAC2L, FAM162A, GYG2, CTRL, RAC2, ASPHD1, KHDC4, GPATCH1, AFM, HBB, FOXC2, AURKA, FAM149B1, CASP6, BACH1, HDGFL3, CCNT2, LHX1, SLC22A1, GADD45A, AIPL1, COL9A2, ATG4B,
GNAS, ZNF586, CDKN1C, BCR, ABCA6, FGFR2, FDFT1, PHGDH, HIF1AN, ATP6V1C1, HDAC6, COL2A1, IGHM, CYLD, FCHSD2, SFN, FLNB, LIPA, ANXA5, ITFG2, ADCY1, CFLAR, ABHD17A, STK25, ADCY10,
FLT3LG, CCN2, CASP10, FUBP1, ASMTL-AS1, TIMP2, DHRS11, ARMC8, CASP3, BNIP3L, GFPT1, AKAP13, CCR9, GLUD2, CCT8, ELAC1, HSD17B11, ARPC2, MELK, CKB, AMACR, ASMT, MNAT1, CD84, PTPRK,
ARL1, PSME2, DNAJA3, COPS7A, ARHGAP25, ABCF1, STAT3, GIMAP5, CYTH1, OXA1L, PCM1, IARS2, RXYLT1, GK, JMJD6, HCN2, CRLF2, KCNK5, EML4, CLDN11, STAT5B, SMNDC1, GABRB2, GZMH, EGFR,
CYP3A43, SYNE2, NUDT21, CCT6A, DOC2B, HROB, VAPB, CROCC, CA4, DLEU1, ADH5, PTK2B, KLHL21, USP1, EED, DEPDC5, CD48, EIF2B1, ABCA5, GJB1, AGRP, SPAG7, BRD4, FKBP4, ADAM11

Gene set: CPC014 HCC515 6H-hy-10459-10.0
